Gene list: CPC020 A549 6H-rifampicin-10.0
Species: Homo sapiens
Database: Enrichr library LINCS L1000 Chem Pert
Set type: genes differentially expressed after treatment with a drug or compound
Resource: https://clue.io/

Up-regulated or higher (70):
- POLR1HASP (POLR1H antisense, pseudogene)
- ZNF84 (zinc finger protein 84)
- CPNE6 (copine 6)
- ZSCAN16 (zinc finger and SCAN domain containing 16)
- ADI1 (acireductone dioxygenase 1)
- ZNF93 (zinc finger protein 93)
- INPP5B (inositol polyphosphate-5-phosphatase B)
- HEATR1 (HEAT repeat containing 1)
- ANAPC5 (anaphase promoting complex subunit 5)
- SMYD3 (SET and MYND domain containing 3)
- TBC1D1 (TBC1 domain family member 1)
- TRIB3 (tribbles pseudokinase 3)
- HSPA1A (heat shock protein family A (Hsp70) member 1A)
- LOXL1 (lysyl oxidase like 1)
- ZYX (zyxin)
- LAGE3 (L antigen family member 3)
- KIF22 (kinesin family member 22)
- ZXDB (zinc finger X-linked duplicated B)
- BCAP29 (B cell receptor associated protein 29)
- EIF4B (eukaryotic translation initiation factor 4B)
- CDC27 (cell division cycle 27)
- IGF2R (insulin like growth factor 2 receptor)
- HCK (HCK proto-oncogene, Src family tyrosine kinase)
- CFH (complement factor H)
- ELAVL1 (ELAV like RNA binding protein 1)
- TM9SF3 (transmembrane 9 superfamily member 3)
- AKAP13 (A-kinase anchoring protein 13)
- BTD (biotinidase)
- ZNRF4 (zinc and ring finger 4)
- ZRSR2 (zinc finger CCCH-type, RNA binding motif and serine/arginine rich 2)
- DHTKD1 (dehydrogenase E1 and transketolase domain containing 1)
- ZNHIT1 (zinc finger HIT-type containing 1)
- CCDC144A (coiled-coil domain containing 144A)
- PPIA (peptidylprolyl isomerase A)
- ZZEF1 (zinc finger ZZ-type and EF-hand domain containing 1)
- COL6A1 (collagen type VI alpha 1 chain)
- ITCH (itchy E3 ubiquitin protein ligase)
- BMP8B (bone morphogenetic protein 8b)
- ABI2 (abl interactor 2)
- OLFML2B (olfactomedin like 2B)
- ADCYAP1 (adenylate cyclase activating polypeptide 1)
- ANK1 (ankyrin 1)
- AKAP17A (A-kinase anchoring protein 17A)
- AMACR (alpha-methylacyl-CoA racemase)
- CDK1 (cyclin dependent kinase 1)
- KLF3-AS1 (KLF3 antisense RNA 1)
- CSTF2T (cleavage stimulation factor subunit 2 tau variant)
- ZP2 (zona pellucida glycoprotein 2)
- DNTTIP2 (deoxynucleotidyltransferase terminal interacting protein 2)
- DBP (D-box binding PAR bZIP transcription factor)
- ZNF839 (zinc finger protein 839)
- ZPBP (zona pellucida binding protein)
- C5 (complement C5)
- STUB1 (STIP1 homology and U-box containing protein 1)
- BIN3-IT1 (BIN3 intronic transcript 1)
- MNAT1 (MNAT1 component of CDK activating kinase)
- ATP2B2 (ATPase plasma membrane Ca2+ transporting 2)
- LILRB3 (leukocyte immunoglobulin like receptor B3)
- AAK1 (AP2 associated kinase 1)
- LHCGR (luteinizing hormone/choriogonadotropin receptor)
- CDC42EP1 (CDC42 effector protein 1)
- AKAP8 (A-kinase anchoring protein 8)
- CCL13 (C-C motif chemokine ligand 13)
- TATDN2 (TatD DNase domain containing 2)
- PRPF4 (pre-mRNA splicing tri-snRNP complex factor PRPF4)
- SEC63 (SEC63 protein translocation regulator)
- YWHAQ (tyrosine 3-monooxygenase/tryptophan 5-monooxygenase activation protein theta)
- CLINT1 (clathrin interactor 1)
- ABCD3 (ATP binding cassette subfamily D member 3)
- ARHGAP28 (Rho GTPase activating protein 28)

Down-regulated or lower (70):
HADH, FDFT1, AFF1, BAIAP2, HOXD11, CYP51A1, ATXN2L, BEX4, GFPT1, IGFBP1, RSU1, ATXN1, ELAC2, ZNF512B, DR1, HNRNPL, EPS8, PPP2R5D, ASAH1, BAG3, PPP2R3C, BMP15, ZNF148, OR10J1, DAP,
IL16, DOCK6, TOR1A, AGK, RASGRF1, CRYZ, TLE6, FBXO9, TGFB2, SOX11, CR2, FEZ2, GNG11, NOP14-AS1, GNL3L, SEC22B, ZNF473, LBP, PSMC6, DFFA, CD24, KRT8P12, BCAR3, PMP22, CMAS,
TJAP1, RAC2, CHRNA5, LYRM1, GNB1L, DTNA, GRB10, ADRA1A, ATP1B1, ITGB3, DPYD, AIMP2, NTRK2, NPBWR2, ASIC2, BICD1, ATF7IP, HCG4B, DEPTOR, ARFIP1
